GSE207582 4 V 3 TESTOSTERONE MOUSE
Mus musculus, Enrichr library RummaGEO DrugPerturbations 2025

Study: GSE207582
Set type: genes differentially expressed after treatment with a drug or compound
Resource: https://rummageo.com/

Up-regulated or higher (1459):
A3galt2, A4galt, Aacs, Aars1, Aass, Abca5, Abca7, Abcb10, Abcb11, Abcb6, Abcc4, Abcd3, Abce1, Abcf2, Abhd13, Abhd2, Abhd3, Abitram, Abo, Abracl, Abraxas2, Acaa2, Acad11, Acadsb, Acat1,
Acbd5, Ace, Acer2, Acot11, Acot6, Acox1, Acox3, Acp5, Acrbp, Acsl4, Acsl5, Actn1, Actr1b, Acvr1, Acy1, Acy3, Adam11, Adam22, Adamts8, Adgrb1, Adgrg6, Adi1, Adk, Afmid, Agpat3,
Agr2, Ahcy, Ahcyl1, Ahcyl2, Aifm1, Aifm3, Ak4, Akap13, Akr1b1, Aldh18a1, Aldh1l1, Aldh2, Aldh5a1, Aldh6a1, Aldh7a1, Alg10, Alg11, Alg12, Alg3, Alg5, Alg9, Alk, Alpl, Als2, Amt,
Ank, Ankdd1a, Ankle2, Ankrd13a, Ankrd13b, Ano10, Ano6, Ano9, Anxa1, Ap1m2, Ap2a2, Ap3m1, Ap3s1, Apip, Apof, Aqp11, Arcn1, Arf1, Arf4, Arfgap3, Arfgef2, Arfgef3, Arfip2, Arg2, Arhgap44,
Arid2, Arid3a, Arih1, Arl1, Arl5a, Arl8b, Armcx3, Arpp19, Arrdc5, Arsb, Asb11, Asb6, Ascc3, Asdurf, Asl, Asns, Asph, Asrgl1, Ass1, Atf6b, Atg3, Atg4a, Atg4c, Atg5, Atg9b,
Atp11a, Atp12a, Atp13a1, Atp1a1, Atp1b1, Atp1b3, Atp2a2, Atp5mc1, Atp5pb, Atp6ap1, Atp6ap2, Atp6v0a1, Atp6v0a2, Atp6v0d1, Atp6v1c2, Atp6v1h, Atp7b, Atp8b1, Auts2, Axin2, Azgp1, Azin1, B2m, B3galnt2, B4galnt1,
B4galnt2, B4galnt3, B4galt1, B4galt6, B4galt7, Baalc, Bag1, Baiap2l1, Bambi, Baz2a, Bbln, Bccip, Bcl2l15, Bcl2l2, Bdh1, Becn1, Bet1, Birc2, Birc6, Bltp3b, Blzf1, Bmp2k, Bmp7, Bmpr1b, Bnipl,
Bop1, Bpnt1, Brcc3, Bri3bp, Brms1l, Brpf1, Bscl2, Bsg, Btbd3, Btg2, C1galt1, C1galt1c1, C1qtnf12, C2cd4a, C8a, Cab39l, Cacna1i, Cacna2d2, Cacul1, Cad, Cadps2, Calm1, Calr, Canx, Card14,
Casp2, Cbll1, Cbs, Cc2d1a, Ccbe1, Ccdc127, Ccdc47, Ccdc92, Ccdc93, Ccnd3, Ccnh, Cd160, Cd28, Cd320, Cdc123, Cdc25a, Cdc37l1, Cdc42bpg, Cdc42se2, Cdc50a, Cdc7, Cdh20, Cdipt, Cdk18, Cdk2ap1,
Cdk7, Cdkl2, Cdv3, Cela1, Cenpc1, Cep68, Cep76, Cers4, Cgref1, Cgrrf1, Chd9, Chdh, Chid1, Chmp1b, Chp1, Chrm3, Chrnb3, Chst12, Chst13, Chuk, Cib4, Cilk1, Cited2, Cks1b, Clcn3,
Cldn14, Clic3, Clic4, Clint1, Cln5, Clptm1l, Cltc, Cmpk1, Cmtm4, Cmtm6, Cndp2, Cnih1, Cnnm4, Cnot11, Coa3, Cobll1, Cog1, Cog2, Cog6, Cog7, Col7a1, Copa, Copb1, Copb2, Cope,
Copg1, Copz2, Coq9, Coro1c, Cox10, Cox15, Cox4i1, Cox5a, Coxfa4, Cpne5, Cpq, Crabp1, Creb3l2, Creb3l4, Creld2, Crlf2, Cry1, Crybg2, Csad, Csdc2, Csrp1, Cstb, Cstf3, Scp2, Ctdspl,
Cth, Cthrc1, Ctnnbip1, Ctps1, Cxxc4, Cyb5b, Cyp20a1, Cyp27a1, Cyp4b1, Cyp51, Cystm1, D630045J12Rik, Daam1, Dab1, Dact1, Dbt, Dcaf4, Dclk2, Dclk3, Dclre1b, Dcxr, Ddb1, Ddit4, Ddost, Ddx19b,
Ddx39a, Ddx54, Ddx55, Def6, DEFB116, Degs2, Dennd11, Dennd3, Dera, Derl1, Derl2, Derl3, Dglucy, Dhcr7, Dhdds, Dhrs1, Dhtkd1, Dhx16, Dhx29, Disc1, Dlgap3, Dmxl1, Dnajb11, Dnajb5, Dnajc1,
Dnajc10, Dnajc3, Dnase1l2, Dner, Doc2b, Dok6, Dpf1, Dph3, Dpm3, Dpp3, Dpy19l3, Dpyd, Dpysl5, Drg2, Dstn, Dtd1, Dusp23, Dusp7, E2f1, E2f2, Eaf2, Echs1, Eci1, Edem1, Edem2,
Edem3, Edn2, Eef1akmt1, Eef1akmt3, Efcab5, Efna3, Efr3b, Eif2ak4, Eif2b1, Eif2b5, Eif2d, Eif2s1, Eif3a, Eif3b, Eif3l, Eif4ebp1, Eif4g1, Eif4g2, Eif5b, Ell2, Elp2, Emc7, Emc8, Eml2, Enoph1,
Enpp3, Ensa, Entpd7, Entrep2, Epb41, Epg5, Ephb6, Eprs1, Erap1, Ercc8, Ergic1, Ergic2, Erlec1, Erlin1, Ero1b, Erp29, Erp44, Etfrf1, Eva1c, Ewsr1, Exoc6, Extl2, Faf1, Fah, Fam120a,
Fam149a, Fam162a, Fam174b, Fam184a, Fam186a, Fam20c, Fam3d, Fam53c, Fam91a1, Fam98a, Far1, Fat1, Fbf1, Fbxo33, Fbxo9, Fbxw7, Fcamr, Fdps, Fem1a, Fen1, Ficd, Fkbp11, Fkbp2, Fkbp4, Fkbp5,
Fkbp9, Flrt3, Fndc3a, Foxk2, Foxred1, Fpgs, Fstl3, Fuca1, Fut1, Fxyd3, Fyb2, Fzd5, Fzd6, G3bp2, G6pc2, Gaa, Gabra4, Gak, Gale, Galm, Galns, Galnt12, Galnt18, Galnt4, Galnt9,
Ganab, Gars1, Gatc, Gbf1, Gcdh, Gchfr, Gclc, Gcn1, Gcnt3, Gfod1, Gfpt1, Gfral, Gga2, Ggta1, Gja4, Gjb2, Gjb3, Gk5, Glb1, Gldc, Glg1, Cycs, Gmfb, Gmppa, Gmppb,
Gna11, Gnas, Gnat2, Gne, Gnmt, Gnpnat1, Gnptab, Golga3, Golgb1, Golm2, Golt1b, Gorasp1, Gorasp2, Gosr2, Gpatch2, Gpd1l, Gper1, Gphr, Gpr155, Gpr26, Gps1, Gramd1a, Gramd2a, Gramd2b, Grhl2,
Grhpr, Gskip, Gstk1, Gsto1, Gstz1, Gtf2b, Gtf2h1, Gtf2h3, Gusb, H13, H2az2, H3c13, Habp2, Hacd2, Hapln2, Hapln4, Hbs1l, Hcfc2, Hdac9, Hdlbp, Herpud1, Hexa, Hexim1, Hibch, Hid1,
Hif3a, Higd1a, Hk2, Hmgcl, Hmgcr, Hmgcs2, Hmgn3, Hmgn5, Hook1, Hoxb13, Hrh3, Hsd17b10, Hsd17b4, Hsdl2, Hsf2, Hsp90b1, Hspa13, Hspa4l, Hspa5, Hspb8, Htr3a, Hyou1, Id4, Idi1, Ier3ip1,
Ifi44l, Ift20, Igf2r, Il5ra, Ilf2, Impdh1, Insl6, Ints1, Ints10, Ints2, Ints3, Ip6k2, Ipo4, Ipo8, Ipp, Ippk, Iqgap2, Irak1, Irf2, Irgq, Irs1, Irx2, Isca2, Isg20, Ism1,
Itfg1, Itpripl1, Ivns1abp, Jmjd8, Jpt2, Jtb, Kank4, Katnbl1, Kbtbd8, Kcnc3, Kcnh2, Kcnip3, Kcnk1, Kcnk3, Kcnk6, Kcnk7, Kcnn4, Kcnq1, Kctd14, Kctd17, Kctd5, Kdelr2, Kdelr3, Kdm5c, Kdsr,
Kel, KIAA1958, Kif21a, Klf15, Klf9, Klhdc4, Kmt5a, Kpna1, Kpna2, Kpna6, Krtcap2, Kyat3, L2hgdh, Lamp2, Lancl3, Lap3, Laptm4a, Larp1b, Larp4, Lcmt2, Ldlr, Leo1, Letm1, Lgalsl, Lgr5,
Lig3, Lin52, Lman1, Lman2, Lmf1, Lmnb2, Lmo2, Lonp2, Lonrf3, Lpin2, Lratd1, Lratd2, Lrp11, Lrpap1, Lrrc28, Lrrc3b, Lrrc52, Lrrc59, Lsr, Lss, Lyar, Lyrm9, Lysmd3, Lzts1, M6pr,
Macrod1, Maged1, Magt1, Man1a, Man2a1, Man2b1, Manbal, Manf, Map3k13, Map3k21, Map3k6, Mapda, Mapk1, Mapk13, Mapre3, Marchf5, Mars1, Mars2, Mast2, Mast3, Mat2a, Mbd1, Mblac2, Lpcat4, Mbtps1,
Mccc1, Mccc2, Mcee, Mcfd2, Mcm2, Mctp2, Mdh1, Med22, Megf6, Megf9, Mei1, Mettl16, Mfhas1, Mfsd11, Mfsd12, Mgat5, Mgrn1, Mia3, Mib1, Micall1, Miga1, Mims1, Minpp1, Mlec, Mlxipl,
Mmgt1, Mme, Mmp16, Mmut, Mob3b, Mgat2, Morc4, Morf4l2, Mosmo, Mphosph10, Mphosph9, Mpi, Mpnd, Mpp2, Mpp3, Mprip, Mroh2b, Mrpl10, Mrpl17, Mrpl36, Mrpl53, Mrps14, Mrps6, Mrtfa, Msmb,
Msmo1, Msra, Msrb1, Mt3, Mtch2, Mthfd2, Mtmr1, Mtmr4, Mtnr1b, Mtpn, Mturn, Muc21, Mvd, Mx1, Mxra8, Mycbp, Mydgf, Myh10, Myo16, Myo1e, Myo1d, Myzap, Nacc1, Nadk, Naglu,
Nans, Napa, Napg, Nars1, Nbeal2, Nbr1, Ncald, Ncaph, Ncoa4, Nde1, Ndfip1, Ndst2, Ndufa1, Ndufc2, Necap1, Nectin1, Nek2, Nek7, Nf2, Nfe2l3, Nfil3, Nfkb1, Nfx1, Nfxl1, Ngly1,
Nipa2, Nipal1, Nktr, Nkx2-6, Nkx3-1, Nob1, Nol10, Arc, Nol6, Nop10, Nop16, Npc2, Npdc1, Nploc4, Nras, Nrbf2, Nrdc, Nrg1, Nrip1, Nrip3, Nrn1, Nsf, Nsmce3, Nt5c3, Nt5dc3,
Nucb1, Nucb2, Nudcd1, Nudt22, Nudt5, Nupr2, Odc1, Odr4, Ogfod1, Ogfod2, Ola1, Olfml3, Opa3, Or10s1, Or51g1, Ormdl1, Ormdl2, Os9, Osbp, Osbpl1a, Osbpl6, Ost4, Ostm1, Ostn, Mia,
Otud3, Otud7a, P2rx1, P2ry2, P4ha2, P4hb, Pals2, Papolg, Pappa2, Papss2, Paqr3, Paqr8, Parp8, Pawr, Pcbd1, Pcbp1, Pcca, Pcdh1, Pcdh18, Pcsk7, Pcyox1, Pde1a, Pde7b, Pdhx, Pdia3,
Pdia4, Pdia5, Pdia6, Pdk3, Pdlim1, Pdlim2, Pdp2, Pdxdc1, Pdzk1, Pdzk1ip1, Pecr, Perm1, Perp, Pex5, Pex5l, Pfkfb2, Pfkfb4, Pgap2, Ggt1, Pgk1, Pgm1, Pgm3, Phf19, Phgdh, Phkb,
Phyh, Pi4k2b, Pi4ka, Pias2, Piga, Pik3c2g, Pip5k1b, Pirt, Pitpnm2, Pkd2l1, Pkig, Pknox2, Pla2g12a, Plcd1, Plcxd2, Pld3, Plekha3, Plekhs1, Plpp5, Pls1, Pls3, Pmel, Pmm2, Pnma8a, Pofut2,
Pole4, Polr2l, Polr3g, Polr3k, Pop5, Pou6f1, Ppa1, Ppfia1, Ppfia3, Ppib, Ppif, Ppm1g, Ppp1r10, Ppp2r1b, Ppp3ca, Ppp3r1, Ppp5c, Prdm15, Prdm4, Prdx4, Preb, Prepl, Prkaa1, Prkaa2, Prkar2a,
Prkcsh, Prlr, Proc, Prodh, Prom2, Proser2, Prps1, Prrc1, Prrg1, Prrg2, Prrg4, Prss53, Psat1, Psca, Psd4, Psip1, Psma5, Psmb2, Psmb4, Psmb5, Psmd14, Psmd5, Psme3, Psme4, Ptchd1,
Ptges, Ptges3l, Ptk2, Ptp4a1, Ptpn11, Ptpn9, Ptprz1, Ptrh2, Pura, Purb, Pycr1, Pycr2, Qng1, Qpctl, Qser1, Qsox2, Rab10, Rab11fip1, Rab11fip4, Rab1a, Rab1b, Rab27a, Rab38, Rab39b, Rab3a,
Rab3d, Rab4b, Rab5if, Rab8a, Rab9b, Rabggtb, Rabif, Ralgapb, Rangap1, Rap1a, Rapgef3, Rapgef4, Rasd1, Raver2, Rbbp7, Rbfox3, Rbm28, Rbm47, Rcn1, Rchy1, Rcn2, Rdh16, Rer1, Rexo2, Rfng,
Rftn2, Rgs2, Rgs7bp, Rhbdd3, Rhbdl2, Rheb, Rhpn2, Ric1, Rint1, Riok3, Rmdn2, Rmdn3, Rmnd5a, Rnase1, Rnaseh1, Rnf11, Rnf126, Rnf130, Rnf149, Rnf157, Rnf180, Rnf186, Rnf26, Rnf4, Rnf7,
Rnft2, Rnh1, Rnmt, Rnpep, Ropn1l, Ror2, Rpf2, Rpn1, Rpn2, Rprd1b, Rraga, Rrbp1, Rrm2b, Rsad2, Rtn3, Rundc3a, Rwdd1, Rwdd2b, Rwdd4a, S100a10, S1pr3, Samd12, Sar1a, Sar1b, Saraf,
Sc5d, Scamp1, Scap, Sccpdh, Scfd1, Scfd2, Scmh1, Scml4, Scrib, Scyl2, Sdf2l1, Sdf4, Sdhb, Sec11c, Sec13, Sec16a, Sec22b, Sec23b, Sec23ip, Sec24a, Sec24d, Sec31a, Sec61a1, Sec61b, Sec61g,
Sec63, Sel1l, Sel1l3, Selenof, Selenoi, Selenok, Selenoo, Selenos, Serf2, Serinc3, Serp1, Serpinb5, Sertad2, Setdb2, Sfmbt1, Sp5, Sfxn1, Sfxn2, Sgip1, Sgk1, Sgms2, Sgo1, Sgpp1, Sgsm1, Sh3bgr,
Sh3bp4, Shb, Shmt1, Shroom1, Sil1, Sin3b, Sipa1l3, Skic3, Skic8, Skp1, Slc11a2, Slc12a2, Slc12a6, Slc16a10, Slc16a12, Slc16a6, Slc17a9, Slc18a1, Slc19a2, Slc1a4, Slc1a5, Slc20a2, Slc25a15, Slc25a17, Slc25a30,
Slc25a32, Slc25a38, Slc25a40, Slc25a44, Slc25a48, Slc25a5, Slc26a4, Slc27a2, Slc29a3, Slc2a12, Slc30a10, Slc30a2, Slc30a4, Slc30a5, Slc30a7, Slc31a1, Slc33a1, Slc35a2, Slc35b1, Slc35b4, Slc35e1, Slc35f6, Slc37a4, Slc38a1, Slc38a10,
Slc38a6, Slc39a10, Slc39a11, Slc39a6, Slc39a7, Slc39a9, Slc40a1, Slc41a2, Slc44a4, Slc5a1, Slc5a3, Slc5a5, Slc68a1, Slc7a1, Slc7a4, Slc7a5, Slc9a6, Slco3a1, Slco4c1, Smg9, Smim1, Snap29, Snap47, Snd1, Snf8,
Snorc, Snrpn, Sntb1, Snx1, Snx10, Snx11, Snx16, Snx19, Snx25, Sort1, Sox13, Sox9, Sp8, Spc25, Spcs1, Spcs2, Spdef, Spg7, Spink1, Spink14, Spink5, Spock1, Sppl2a, Spring1, Sptb,
Sptssa, Sqle, Srebf2, Srm, Srms, Srp9, Srpra, Srprb, Ss18l2, Ssmem1, Ssr1, Ssr2, Ssr3, Ssr4, St13, St6gal2, St7, St7l, St8sia2, Stard7, Stat2, Stim1, Stk17b, Stk39, Stra6,
Strap, Stt3a, Stt3b, Stx12, Stx18, Stx3, Stx5a, Suco, Sult1b1, Suox, Surf4, Surf6, Susd2, Sybu, Syn2, Syndig1l, Synj2, Syt10, Syvn1, Tacr1, Taf13, Taldo1, Tango2, Tars1, Tars3,
Tbc1d8b, Tbc1d9b, Tbl2, Tcaf1, Tcaf2, Tcf19, Tcn2, Tcp1, Tdg, Tead4, Tektip1, Tent5a, Tent5c, Tesk2, Tex10, Tex2, Tfap2a, Tfg, Thoc2, Tiam1, Ticam1, Tigar, Tigd2, Timm17b, Timm29,
Timp4, Tktl1, Tlcd2, Tle4, Tm2d2, Tm7sf2, Tm9sf1, Tm9sf3, Tmc6, Tmed10, Tmed2, Tmed3, Tmed4, Tmed9, Tmem117, Tmem131, Tmem139, Tmem147, Tmem150c, Tmem160, Tmem167, Tmem167b, Tmem176a, Tmem183a, Tmem184c,
Tmem208, Tmem234, Tmem238, Tmem238l, Tmem242, Tmem258, Tmem35b, Tmem38a, Tmem39a, Tmem41b, Tmem50b, Tmem97, Tmprss4, Tnfrsf21, Tnpo2, Tollip, Top2b, Tox3, TP53BP2, Tpd52, Tpd52l1, Tpgs2, Tph1, Tppp3, Trabd,
Trafd1, Tram1, Trappc10, Treh, Trex2, Trim37, Trip11, Trnt1, Trpv6, Tsc22d3, Tspan14, Tspan3, Tspan31, Tspan5, Ttc13, Ttc23l, Ttc39a, Ttc39c, Ttc7b, Ttll6, Ttpal, Ttr, Tubgcp4, Tulp1, Tulp3,
Tvp23b, Twf1, Txn1, Txndc5, Txnrd1, Txnrd3, Tyro3, Uba1, Uba5, Ubap1, Ube2j1, Ube3a, Ube3c, Ube4a, Ubfd1, Ubqln1, Ubqln2, Ubxn4, Uchl5, Ufl1, Ufm1, Ufsp1, Ufsp2, Uggt1, Umad1,
Unc45a, Upb1, Uqcr11, Uqcrfs1, Uqcrq, Urb1, Urb2, Uso1, Usp15, Usp16, Usp2, Usp33, Usp38, Usp53, Usp6nl, Vbp1, Vcp, Vegfa, Vma12, Vma21, Vps37a, Vsig8, Wbp2nl, Wdr59, Wdr7,
Wdr70, Wfdc13, Wfdc3, Wfdc8, Wif1, Wipi1, Wnk2, Wsb2, Xk, Xpnpep1, Xpot, Yars1, Ybx1, Ybx3, Ydjc, Yipf1, Yipf6, Ykt6, Zbtb16, Zbtb18, Zcchc2, Zdhhc14, Zdhhc24, Zfp106, Zfp217,
Zfp354b, Zfp664, Zfp697, Zfyve27, ZNF25, ZNF324, ZNF791, Zscan29, Zswim1

Down-regulated or lower (817):
2900026A02Rik, Abca1, Abca4, Abcc3, Abcc5, Acad9, Acadl, Acadvl, Acap2, Acin1, Acsl3, Acss1, Acss3, Acvr2a, Adck5, Add3, Adgrf4, Adgrg7, Adgrl2, Adig, Adissp, Agap1, Agfg2, Agmo, Ahr,
Aif1, Aif1l, Akt2, Alcam, Aldh3a1, Alpk1, Amot, Ankrd22, Ankrd44, Anp32a, Antxr2, Anxa5, Aplp2, APOBEC3H, Appl2, Aqp4, Arfrp1, Arhgap45, Arhgap6, Arhgap9, Arhgef10, Arhgef2, Arhgef3, Arhgef4, Arl14,
Arl4c, Armc10, Arpc1b, Arrb2, Astn2, Atg10, Atg14, Atp10b, Atp1b2, Atp2c1, Atp8a2, B4galt4, Bace2, Barx2, Basp1, Bbip1, Bbox1, Bbs1, Bcl2l11, Bcl2l14, Bcl7a, Bcl9, Bend7, Bex2, Bex4,
Bik, Blnk, Brip1, Bspry, Btbd8, Bzw2, C2cd5, Ca2, Ca8, Cabin1, Calm2, Caln1, Camk1, Cant1, Capg, Capn5, Capsl, Carmil3, Cbr4, Cbx6, Ccdc14, Ccdc148, Ccdc163, Ccdc3, Ccdc82,
Ccdc88b, Ccdc9, Ccdc90b, Cct4, Cd180, Cd1d1, Cd226, Cd276, Cd300a, Cd300lf, Cd3e, Cd3g, Cd44, Cd52, Cd68, Cd7, Cd81, Cd96, Cdc14a, Cdc42ep1, Cdc42ep4, Cdh17, Cdh3, Cdk14, Cdkn1b,
Cenpb, Cep112, Cep250, Cep89, Cfap20, Cfap251, Cfap57, Cfap69, Cgn, Chd3, Chd7, Chga, Chl1, Chn1, Chodl, Chst11, Cipc, Cirsr, Cish, Clcn6, Clec7a, Clstn1, Clu, Cnn3, Cnot12,
Cnot8, Cntnap2, Col17a1, Col5a3, Coro6, Cotl1, Cpeb2, Cracdl, Cradd, Crebl2, Crim1, Crip2, Crtc3, Crym, Cryz, Csf2rb, Cstpp1, Ctnnb1, Ctsh, Ctss, Ctsw, Cuedc1, Cx3cl1, Cx3cr1, Cxadr,
Cxcl16, Cxcl17, Cxcr4, Cyb5r3, Cyba, Cyld, Cyp19a1, CYP2F1, Cyp2s1, Cyp4x1, Cytip, Dab2ip, Dach2, Dapk1, Dapp1, Dbndd2, Dbp, Dcdc2a, Ddah2, Ddx52, Decr1, Degs1, Dennd2d, Dennd4b, Dennd5b,
Depp1, Dgat1, Dguok, Dhrs3, Dipk2a, Dkk3, Dmtn, Dnah1, Dnaja2, Dock10, Dock5, Dock6, Dock7, Dram2, Dtnbp1, Dtx3, Dusp16, Dync1i2, Dync2i1, Dync2li1, Dynll2, Dzank1, Edar, Eea1, Eepd1,
Efna1, Efnb2, Elac1, Elf3, Elovl7, Endov, Enpp1, Enpp4, Entrep1, Epb41l1, Epb41l4b, Ephx1, Epn2, Erich2, Esr1, Esyt3, Etfbkmt, Ets2, Etv6, Evpl, Evx1, Exoc4, Eya2, Ezh1, Fabp5,
Fam124a, Fam234a, Fam234b, Fancc, Fbxl5, Fbxo21, Fcer1g, Fcho1, Fem1c, Fermt1, Fetub, Fgd3, Fgfr2, Fmo3, Fnbp1, Fndc5, Fnip2, Fosl2, Foxj2, Foxk1, Foxq1, Frg1, Frrs1, Fscn1, Fus,
Fut2, Fxr1, Fzd8, Gab1, Gabbr1, Gabrp, Galnt6, Gas6, Gata3, Gatm, Gcnt2, Gemin5, Ghrl, Gigyf1, Gimap4, Gimap8, Git2, Glul, Gmpr, Gnb5, Gpat4, Gpr132, Gpr137c, Gpr146, Gpr39,
Gpr65, Gpr68, Gprasp1, Gprasp3, Gprc5c, Gps2, Gpt2, Grap2, Grb7, Greb1l, Grid2, Grk3, Gsap, Gstt1, Gzmb, H6pd, Hadh, Haus8, Hcls1, Hdac6, Heca, Hfe, Hivep2, Hjurp, Hmces,
Hmgb1, Hnrnpa1, Hnrnph3, Homer3, Hopx, Hoxa10, Hoxa13, Hp1bp3, Hpgds, Hsd17b11, Hvcn1, Id2, Ids, Ift80, Ift81, Igsf9, Ikbkb, Il13ra1, Il15, Il1r2, Immp2l, Ing5, Inhbb, Inpp5e, Inpp5k,
Irf1, Irf2bpl, Itgae, Itgal, Itgax, Itgb4, Itpr1, Itpr2, Itprip, Jade1, Jag1, Kcng2, Elk3, Kcnk13, Kcnk5, KIAA1217, Kif1c, Kif26b, Kif3a, Kif9, Kifap3, Kiz, Klc4, Klf10, Klf11,
Klf6, Klf7, Klf8, Klhdc8b, Klhl38, Klhl6, Kndc1, Krabd3, Ktn1, Lacc1, Lad1, Lama5, Laptm5, Large1, Larp7, Lasp1, Lbh, Lcmt1, Ldaf1, Ldb1, Lgals3, Lgr4, Lhfpl1, Lhfpl2, Limd2,
Limk2, Lipc, Lmo7, Lnx1, Lpar6, Lpxn, Lrrc31, Lrrc4, Lrrc49, Lrrfip1, Lrrn3, Ltb, Ltbp3, Lurap1l, Lyzl4, Macroh2a2, Magi3, Mal2, Maml2, Maoa, Map3k1, Map3k20, Mapk12, Mapre2, Marchf3,
Marcksl1, Mark2, Mbnl1, Mdfic, Me3, Meiob, Memo1, Mff, Mib2, Mical2, Midn, Mllt6, Mmp14, Mmp15, Mnmip1, Mocs1, Pfn2, Mpg, Mpzl2, Mr1, Mras, Mre11a, Mrtfb, Ms4a7, Msr1,
Msx2, Mtmr3, Mtus1, Mvp, Mycl, Mylip, N4bp2l1, Naa35, Nav2, Ncoa3, Nectin3, Nectin4, Nedd4l, Nek10, Nfib, Nfix, Nfkbia, Nfkbiz, Ngef, Nhsl3, Nicn1, Nkg7, Nme5, Nono, Noxa1,
Noxo1, Npm1, Npnt, Nr1d1, Nr1d2, Nr3c2, Tec, Nsmaf, Nsmf, Nsun6, Nub1, Numa1, Nxpe4, Odam, Oosp1, Ophn1, Orai2, Orc3, P2rx6, Pabpc1, Padi4, Pamr1, Parvg, Pbx1, Pcdhb15,
Pdcd4, Pde1b, Pde3a, Pde7a, Pdlim5, Pdp1, Pdzd4, Per3, Pex3, Pgm2l1, Pgr, Phactr1, Phactr2, Phka2, Phlpp1, Piezo2, Pik3ap1, Pik3cg, Pik3ip1, Pkib, Pkp4, Plagl1, Plcd3, Plce1, Plcg2,
Pld2, Plek, Plekha2, Plekha6, Plekhg1, Plekhg6, Plp1, Plxdc1, Plxna3, Plxnb2, Pnpla7, Pold3, Poli, Ppp1r16a, Ppp1r1b, Ppp2r5a, Mbp, Prickle1, Prkar2b, Prkd3, Prpf40b, Prpsap2, Cap1, Prune1, Prxl2c,
Psmb8, Psme1, Pspc1, Ptgs1, Ptk7, Ptpmt1, Ptpn12, Ptpn3, Ptpra, Pxn, Pygb, Qpct, Qsox1, Qtman, Rab17, Rab28, Rab32, Rab34, Rab43, Rabgef1, Rac2, Rad52, Ralgapa2, Rap1gap2, Rap2b,
Rasa2, Rasal3, Rasgef1b, Rasgrf1, Rassf6, Rassf7, Rassf9, Rbbp8, Rcbtb2, Rdh10, Rdm1, Recql5, Reps2, Rere, Resf1, Retsat, Rfx3, Rgl2, Rgs10, Rhebl1, Rhobtb1, Rhog, Rin2, Ripk4, Ripor3,
Rnase12, Rnf128, Rnf43, Rprd2, Rsad1, Rtel1, Rtn4, Runx1, S100a11, Sap30bp, Sbsn, Scaper, Sdha, Selenow, Sema3f, Sema4c, Setd1a, Setd5, Sap130, Sfswap, Sft2d2, Sgpl1, Sh2d4a, Shank2, Shf,
Shisa5, Shroom4, Sik1, Sirpa, Six1, Ski, Slamf7, Slc16a11, Slc22a23, Slc26a1, Slc26a8, Slc27a1, Slc37a2, Slc39a8, Slc40a1, Slc43a2, Slc44a1, Slc7a10, Slc7a2, Lat2, Slc9a1, Sltm, Smad4, Smc6, Smim30,
Smim5, Smurf1, Smyd3, Snrk, Snw1, Snx20, Snx30, Snx33, Snx5, Soat1, Socs2, Socs5, Sowahb, Sowahc, Sox4, Sp100, Spa17, Spart, Spats2, Specc1, Spice1, Spmip11, Spns2, Spop, Spry1,
Spsb1, Sptan1, Sptlc3, Sqor, Add1, St3gal3, St3gal5, Stard3, Stard3nl, Stat6, Steap2, Stk26, Stradb, Strip2, Styk1, Sugt1, Sun2, Swap70, Syne2, Sytl3, Tac1, Tanc1, Tax1bp1, Tax1bp3, Tbc1d17,
Tbc1d24, Tbx21, Tcea3, Tcof1, Tecpr1, Tex9, Tfcp2l1, Tgfb2, Thra, Tifab, Timp2, Tinagl1, Tjap1, Tjp2, Tlcd4, Tlr4, Tlr5, Tmco4, Tmem106a, Tmem131l, Tmem154, Tmem213, Tmem26, Tmem273, Tmem40,
Tmem43, Tmem45a, Tmem63a, Tmem64, Tmem86a, Tmem8b, Tmem98, Tmpo, Tmprss2, Tmx4, Tnf, Tnik, Tnrc18, Tns2, Lcp1, Tpbg, TPD52L3, Trappc12, Trdmt1, Trem2, Treml2, Trim29, Trim36, Trim68, Trim8,
Trp53bp1, Trpc6, Trrap, Tsc22d4, Tsga10, Tspan12, Tspan4, Tspan9, Ttbk2, Ttc3, Ttll13, Txndc16, Tyrobp, Uba7, Ubd, Ube2r2, Uckl1, Ugdh, Ulk2, Unk, Upk1b, Use1, Usp11, Vangl1, Vav2,
Vav3, Vezf1, Vps13d, Vps26b, Vps41, Vsig10, Vtcn1, Wdpcp, Wdr19, Wdr97, Wls, Wscd1, YAE1, Ypel1, Ypel3, Zbtb12, Zbtb14, Zbtb37, Zbtb39, Zc3h4, Zc3hc1, Zcchc7, Zfand5, Zfp316, Zfp36l1,
Zfp512, Zfp608, Zfp618, Zfp653, Zfp704, Zmiz1, Zmym3, Zmym4, Zmynd11, Zmynd15, Zmynd8, ZNF362, ZNF395, ZNF606, ZNF7, Zranb1, Zscan2
